NASP
Homo sapiens, Harmonizome dataset CM4AI KOLF21J CRISPRi Gene Perturbation Atlas

nuclear autoantigenic sperm protein (histone-binding). This gene encodes a H1 histone binding protein that is involved in transporting histones into the nucleus of dividing cells. Multiple isoforms are encoded by transcript variants of this gene. The somatic form is expressed in all mitotic cells, is localized to the nucleus, and is coupled to the cell cycle. The testicular form is expressed in embryonic tissues, tumor cells, and the testis. In male germ cells, this protein is localized to the cytoplasm of primary spermatocytes, the nucleus of spermatids, and the periacrosomal region of mature spermatozoa. [provided by RefSeq, Jul 2008] (NCBI Entrez Gene Database, 4678)

Set type: gene perturbation
Association: gene-gene perturbation associations by differential expression of gene A following perturbation of gene B
Measurement: gene expression by RNA-seq

Increased expression (251):
ATP13A5, SCN2B, AKR1C2, ABHD16B, NOD2, PEAR1, C8orf48, PAX7, DIRAS2, C12orf71, SLC9C2, DUXB, RASL10A, SRMS, ELAVL4, PVRIG, ERAS, PRB1, ARHGDIB, SYCP2, GPR75, TMPRSS11F, ENPP7, LURAP1L, ANKRD34A,
AVPR2, EPHB3, FGF4, TWIST1, MS4A12, ZNF648, MYOZ2, CEACAM21, CDCP2, SHISA3, NXF3, CRYAA, C2orf78, GYS2, RPL3L, CRH, SPINK14, CRYGC, KRT72, HLA-DRB5, TAS2R10, CLEC14A, UBE2NL, REM1, HEPACAM,
OASL, SPMIP7, PHF24, GBP7, AVPR1B, ST6GALNAC1, MYH4, OTOR, FAM90A12, ANO7, TMPRSS4, IFIT1B, STYXL2, VSIR, ALPG, PNMA6F, THSD8, LINC02268, TMEM238L, MINDY4B, ATP5MGL, GARIN1A, PCARE, BNIP5, AJM1,
SAG, ASB9, APOBEC1, RNF113B, SH3TC1, GZMA, PTP4A1, CALCA, NXPE1, TRIM63, MAGEB1, VIT, SPDYC, TMEM179, CCR3, RDH8, TTR, LY6H, ZNF705D, HTR3C, CNTN6, HNF1B, FAM131C, SAA2, UTS2,
CFAP99, TTC24, OR56A4, OPRK1, CST9, CERKL, OR9A4, ROS1, MYADML2, RBBP8NL, SLC14A1, AKR1B15, PRSS2, SLC25A52, ADAM18, VAX2, DACT3, ERVV-2, CCDC154, GLYATL3, PSKH2, GLOD5, CD28, SMIM23, PRR23A,
IL40, IL19, RGCC, P2RX2, SOSTDC1, PTPN20, CTXN2, OR52K1, TRIM55, LHX2, CYP1A1, RTBDN, BCL2L15, INSM1, KAZALD1, TRADD, NPFFR1, CYS1, SCNN1D, STAB1, KCNC2, HTR4, AKR1B10, C9orf50, C5AR2,
NUTM2G, CIB4, OR2K2, GOLGA8M, PAQR7, RERGL, MLC1, POTEI, SRD5A2, TMIGD3, OR10G3, SLC17A3, PADI6, CHRFAM7A, MAGEB17, ZMYND10, SLFN12L, MAPK11, SPNS3, BPIFC, SDSL, SYT5, CRTAC1, ZBED3, SORCS3,
COLGALT1, KISS1R, ARHGAP42, ARHGEF5, SPHK2, SPRED2, FBXL4, MAP7, PTGER4, BNC2, FADS6, CPLANE1, WDR44, WBP4, CERK, CHD3, STRIT1, RSPH4A, GLT8D2, MARCHF8, FAM110A, AASDH, KIAA0825, IZUMO2, METRNL,
WDR81, USP34, KMT5C, CEP55, MYO9A, PEX11B, ZNF280B, RASSF10, SPMAP2L, IRF7, TIGD7, MEP1B, MAGIX, VWA3A, NLN, PLEKHA1, GPATCH11, PIGN, CWC22, FBH1, ELOVL4, ANO4, YBEY, MTHFD1, PID1,
ICAM3, UBR5, SEC24D, KDM6A, PPP3R1, NUP107, ISM1, KCNH7, PRXL2B, FNBP1L, L1TD1, MYLK3, AKAP8, RRAGD, C12orf75, FBXO33, PCM1, TSPAN13, NRG3, NOD1, EMX1, CADPS2, SUCLA2, KIF7, EYA4,
CNOT9

Decreased expression (139):
- CIMAP2 (ciliary microtubule associated protein 2)
- TBC1D3L (TBC1 domain family member 3L)
- BHLHE40 (basic helix-loop-helix family member e40)
- GSG1 (germ cell associated 1)
- SLC39A3 (solute carrier family 39 member 3)
- CA1 (carbonic anhydrase 1)
- HES3 (hes family bHLH transcription factor 3)
- RSPH6A (radial spoke head 6 homolog A)
- SLC46A3 (solute carrier family 46 member 3)
- FAM181B (family with sequence similarity 181 member B)
- FXYD3 (FXYD domain containing ion transport regulator 3)
- ANKRD33 (ankyrin repeat domain 33)
- ACKR3 (atypical chemokine receptor 3)
- CARD9 (caspase recruitment domain family member 9)
- EPX (eosinophil peroxidase)
- DAND5 (DAN domain BMP antagonist family member 5)
- UBTD2 (ubiquitin domain containing 2)
- GPRASP1 (G protein-coupled receptor associated sorting protein 1)
- DCST1 (DC-STAMP domain containing 1)
- ALOX15 (arachidonate 15-lipoxygenase)
- AKR7L (aldo-keto reductase family 7 like (gene/pseudogene))
- SPATC1 (spermatogenesis and centriole associated 1)
- ADRB1 (adrenoceptor beta 1)
- GPX2 (glutathione peroxidase 2)
- ZAR1 (zygote arrest 1)
- GNGT2 (G protein subunit gamma transducin 2)
- RTL5 (retrotransposon Gag like 5)
- CHCT1 (CHD1 helical C-terminal domain containing 1)
- PRRT1B (proline rich transmembrane protein 1B)
- ABCA9 (ATP binding cassette subfamily A member 9)
- LGSN (lengsin, lens protein with glutamine synthetase domain)
- ZNF285 (zinc finger protein 285)
- LOC390937
- WSCD2 (WSC domain sialate O sulfotransferase 2)
- TFPI (tissue factor pathway inhibitor)
- FAM43B (family with sequence similarity 43 member B)
- ZNF575 (zinc finger protein 575)
- CCR9 (C-C motif chemokine receptor 9)
- PLEK2 (pleckstrin 2)
- TRIM29 (tripartite motif containing 29)
- BHLHA15 (basic helix-loop-helix family member a15)
- BTNL8 (butyrophilin like 8)
- WNT4 (Wnt family member 4)
- RAB27B (RAB27B, member RAS oncogene family)
- ART4 (ADP-ribosyltransferase 4 (inactive) (Dombrock blood group))
- ZNF750 (zinc finger protein 750)
- CYP2C18 (cytochrome P450 family 2 subfamily C member 18)
- KRT222 (keratin 222)
- JARID2 (jumonji and AT-rich interaction domain containing 2)
- CA5A (carbonic anhydrase 5A)
- MRPS18B (mitochondrial ribosomal protein S18B)
- SLCO2B1 (solute carrier organic anion transporter family member 2B1)
- ANKS4B (ankyrin repeat and sterile alpha motif domain containing 4B)
- PLA1A (phospholipase A1 member A)
- RIIAD1 (regulatory subunit of type II PKA R-subunit domain containing 1)
- NASP (nuclear autoantigenic sperm protein)
- IFI6 (interferon alpha inducible protein 6)
- GSAP (gamma-secretase activating protein)
- PTMA (prothymosin alpha)
- PCDHB15 (protocadherin beta 15)
- NBPF14 (NBPF member 14)
- PRSS35 (serine protease 35)
- BBLN (bublin coiled coil protein)
- COMMD10 (COMM domain containing 10)
- ZNHIT1 (zinc finger HIT-type containing 1)
- KLHDC3 (kelch domain containing 3)
- COPZ1 (coat protein complex I subunit zeta 1)
- PLA2G12A (phospholipase A2 group XIIA)
- EEF1AKMT4 (EEF1A lysine methyltransferase 4)
- HMGA1 (high mobility group AT-hook 1)
- KLK13 (kallikrein related peptidase 13)
- PHACTR4 (phosphatase and actin regulator 4)
- RGS12 (regulator of G protein signaling 12)
- POM121 (POM121 transmembrane nucleoporin)
- RPL39L (ribosomal protein L39 like)
- BLMH (bleomycin hydrolase)
- SPRY4 (sprouty RTK signaling antagonist 4)
- SPDYE10 (speedy/RINGO cell cycle regulator family member E10)
- H1-10 (H1.10 linker histone)
- SEPTIN1 (septin 1)
- AFG3L2 (AFG3 like matrix AAA peptidase subunit 2)
- AKT3 (AKT serine/threonine kinase 3)
- ADAT2 (adenosine deaminase tRNA specific 2)
- TCEANC (transcription elongation factor A N-terminal and central domain containing)
- PSPH (phosphoserine phosphatase)
- PSMG2 (proteasome assembly chaperone 2)
- RPLP0 (ribosomal protein lateral stalk subunit P0)
- CTDSP2 (CTD small phosphatase 2)
- PCMTD2 (protein-L-isoaspartate (D-aspartate) O-methyltransferase domain containing 2)
- ALDOC (aldolase, fructose-bisphosphate C)
- MAVS (mitochondrial antiviral signaling protein)
- LARP1 (La ribonucleoprotein 1, translational regulator)
- SFRP5 (secreted frizzled related protein 5)
- ZSCAN1 (zinc finger and SCAN domain containing 1)
- VPS13D (vacuolar protein sorting 13 homolog D)
- EEF1A1 (eukaryotic translation elongation factor 1 alpha 1)
- SETMAR (SET and mariner transposase domain methyltransferase)
- SEPSECS (Sep (O-phosphoserine) tRNA:Sec (selenocysteine) tRNA synthase)
- MYL6B (myosin light chain 6B)
- STAT2 (signal transducer and activator of transcription 2)
- GPER1 (G protein-coupled estrogen receptor 1)
- C5orf24 (chromosome 5 open reading frame 24)
- ETV2 (ETS variant transcription factor 2)
- FAM161B (FAM161 centrosomal protein B)
- CYP3A7 (cytochrome P450 family 3 subfamily A member 7)
- HNRNPH3 (heterogeneous nuclear ribonucleoprotein H3)
- PADI2 (peptidyl arginine deiminase 2)
- IBTK (inhibitor of Bruton tyrosine kinase)
- VPS4B (vacuolar protein sorting 4 homolog B)
- CELF1 (CUGBP Elav-like family member 1)
- SIGIRR (single Ig and TIR domain containing)
- MED22 (mediator complex subunit 22)
- RUMY4 (RUMY family member 4)
- PPP3CC (protein phosphatase 3 catalytic subunit gamma)
- ATXN7L2 (ataxin 7 like 2)
- ATF6 (activating transcription factor 6)
- MTHFR (methylenetetrahydrofolate reductase)
- ITGB1 (integrin subunit beta 1)
- EEF2 (eukaryotic translation elongation factor 2)
- ZFHX2 (zinc finger homeobox 2)
- TBCE (tubulin folding cofactor E)
- TSEN15 (tRNA splicing endonuclease subunit 15)
- NBPF3 (NBPF member 3)
- PRPF40B (pre-mRNA processing factor 40B)
- PKP4 (plakophilin 4)
- MIA3 (MIA SH3 domain ER export factor 3)
- ZNHIT6 (zinc finger HIT-type containing 6)
- SERF1B (small EDRK-rich factor 1B)
- SLC39A14 (solute carrier family 39 member 14)
- AMFR (autocrine motility factor receptor)
- CDK4 (cyclin dependent kinase 4)
- DHRS1 (dehydrogenase/reductase 1)
- FASN (fatty acid synthase)
- EIF5B (eukaryotic translation initiation factor 5B)
- JADE1 (jade family PHD finger 1)
- PRP4K (pre-mRNA processing factor kinase PRP4K)
- ANGPTL1 (angiopoietin like 1)
- ANKDD1B (ankyrin repeat and death domain containing 1B)
- ZNF302 (zinc finger protein 302)
